Gene set: CPC006 NCIH2073 6H-tpca-1-10.0
Species: Homo sapiens
Database: Enrichr library LINCS L1000 Chem Pert
Set type: genes differentially expressed after treatment with a drug or compound
Resource: https://clue.io/

Up-regulated or higher (65):
AAK1, ADH5, AFF1, AGK, ALDH7A1, AMACR, ANK2, APMAP, ASRGL1, ATP2B1, ATP5PO, BAHCC1, BAP1, BCL7A, BRD3OS, BTBD2, C2CD5, C5, C6orf62, CDC14B, CDK6, CEP76, CLCA1, CYBB, DDR2,
EDA, EDNRA, EDNRB, FBXW10B, FZD1, GLRX, GRID2, GUF1, HLA-DRA, HSD17B11, IGHM, IL22RA1, ITFG1, ITGA10, ITGB3, ITGB5, JUN, KLK13, LHX1, MAIP1, PLSCR2, PLXDC1, POLR1HASP, PPP1R14B, RBM15B,
RFX1, RIMS2, RNASEH2A, SLC29A1, SLC38A6, SLC3A2, SNCA, TMEM230, TRIM13, ZNF10, ZNF839, ZNF862, ZNRF4, ZP2, ZPBP

Down-regulated or lower (57):
- ABCC6 (ATP binding cassette subfamily C member 6)
- ACOX1 (acyl-CoA oxidase 1)
- ADGRE5 (adhesion G protein-coupled receptor E5)
- ALDOA (aldolase, fructose-bisphosphate A)
- ALX3 (ALX homeobox 3)
- AOAH (acyloxyacyl hydrolase)
- APOOL (apolipoprotein O like)
- ARHGAP26 (Rho GTPase activating protein 26)
- ARID5B (AT-rich interaction domain 5B)
- ASAP3 (ArfGAP with SH3 domain, ankyrin repeat and PH domain 3)
- ASPH (aspartate beta-hydroxylase)
- ATP1A1 (ATPase Na+/K+ transporting subunit alpha 1)
- ATP6V1D (ATPase H+ transporting V1 subunit D)
- AURKA (aurora kinase A)
- BAMBI (BMP and activin membrane bound inhibitor)
- BCAT2 (branched chain amino acid transaminase 2)
- CCL5 (C-C motif chemokine ligand 5)
- CD84 (CD84 molecule)
- CDK10 (cyclin dependent kinase 10)
- CDV3 (CDV3 homolog)
- CEP68 (centrosomal protein 68)
- CHD7 (chromodomain helicase DNA binding protein 7)
- CIB2 (calcium and integrin binding family member 2)
- CLDN7 (claudin 7)
- CLEC1B (C-type lectin domain family 1 member B)
- CMPK1 (cytidine/uridine monophosphate kinase 1)
- CNOT6 (CCR4-NOT transcription complex subunit 6)
- CPNE3 (copine 3)
- CREBBP (CREB binding lysine acetyltransferase)
- DDR1 (discoidin domain receptor tyrosine kinase 1)
- DSN1 (DSN1 component of MIS12 kinetochore complex)
- ECEL1 (endothelin converting enzyme like 1)
- EHMT1 (euchromatic histone lysine methyltransferase 1)
- EID1 (EP300 interacting inhibitor of differentiation 1)
- EML3 (EMAP like 3)
- EN1 (engrailed homeobox 1)
- FAM149B1 (family with sequence similarity 149 member B1)
- FOSL1 (FOS like 1, AP-1 transcription factor subunit)
- FOXG1 (forkhead box G1)
- IFNA2 (interferon alpha 2)
- IGFBP2 (insulin like growth factor binding protein 2)
- KHDRBS3 (KH RNA binding domain containing, signal transduction associated 3)
- LYRM1 (LYR motif containing 1)
- MELK (maternal embryonic leucine zipper kinase)
- MPP3 (MAGUK p55 scaffold protein 3)
- NRG1 (neuregulin 1)
- NUP188 (nucleoporin 188)
- PMEPA1 (prostate transmembrane protein, androgen induced 1)
- PRPF18 (pre-mRNA processing factor 18)
- PSIP1 (PC4 and SRSF1 interacting protein 1)
- RAB11B (RAB11B, member RAS oncogene family)
- RAI14 (retinoic acid induced 14)
- RFX5 (regulatory factor X5)
- SH3BP5 (SH3 domain binding protein 5)
- SLC26A1 (solute carrier family 26 member 1)
- UBE3C (ubiquitin protein ligase E3C)
- XBP1 (X-box binding protein 1)
